# NDFIP2

Organism: Homo sapiens
Source: Harmonizome dataset CM4AI KOLF21J CRISPRi Gene Perturbation Atlas
Set type: gene perturbation
Association: gene-gene perturbation associations by differential expression of gene A following perturbation of gene B
Measurement: gene expression by RNA-seq

Nedd4 family interacting protein 2.  (NCBI Entrez Gene Database, 54602)

Increased expression (223):
HPGDS, CYP3A43, ARHGEF38, FNDC9, IFITM10, UNC93A, CD34, PRR35, CEBPA, OVOL1, BMP5, APOH, TRAF3IP3, RHOXF2, LOC122526780, MPZL2, ADAM18, NOD2, NPBWR1, IL18R1, TDO2, CTRC, ENTHD1, PRICKLE4, DNASE1L2,
NCMAP, UCN, INHBB, PLEKHG7, NTRK1, MAP3K6, FAM153A, FPR1, SNRPB, SIGLEC7, SERPINE1, ABCG5, PRODH, PARP10, KCNE2, CRH, TCP11, RIMBP3C, GNG13, CCDC198, RFPL2, HCRTR2, CASP5, OR10A2, CD300A,
ANKRD34C, MSC, XCL2, TNFSF10, GPR21, ATOH8, IZUMO1, SPATA31H1, NFIX, ALDOB, GBP3, C3AR1, YIPF7, ROPN1B, TRAPPC3L, LOC124909439, NECTIN4, STING1, CCN5, CIMIP4, C17orf114, TMEM238L, SERTM2, CFAP73, ALKAL1,
TAFA3, AJM1, WDR64, PROC, CELA2A, CCR4, MYOC, C1QTNF9, PDE1B, FCER2, NXPE1, CLDN5, TACR2, C7, PGA3, SAG, FOXC1, TBX10, HTR3E, ACE2, COX8C, GPR85, PABPC1L2A, NKX2-6, ARHGAP20,
LMOD2, GPR119, PLGLB2, SLC7A4, OR2F1, PXT1, GH2, DHH, FGF17, KLK12, APOL1, C20orf144, C2CD4B, TMIGD2, CH25H, GP1BB, ME2, NACA2, COL11A2, TESPA1, ZMYND12, CDHR5, SH2D4B, DNAJC22, C11orf96,
APOC2, SVOP, ST18, RIPK3, PCDHGB4, MORN5, PLA2G12B, EMCN, GPR149, WNT10B, NMUR1, PRR22, TEX26, CHRNB2, GCNT3, UPK1B, BTBD19, UTS2B, PPP1R3C, ADAM29, KCNK15, IRX1, PSD2, IGFL3, CYP27B1,
ZC3H12D, AMN, SPX, CNOT8, S100G, SLIRP, TNFRSF1B, ADI1, ZBED8L, BUD31, ACSBG1, DAAM2, TMEM158, SNIP1, SACM1L, DHRSX, KCNIP2, AHRR, FAM111B, XRCC2, GINS2, YTHDF3, AFG2A, USP8, PRKX,
BRF1, MYO19, HMOX2, GPR139, HSF5, SNRPD1, ANKRD52, SNTA1, PRKCSH, PLPPR1, ZCRB1, TACR1, CEP83, CHN2, EIF2S1, ARPC2, GLRA2, AGPAT3, MAST3, NLRX1, CA14, F13A1, SLC10A1, PRPH2, CCDC177,
TSSK6, EGFL6, ACSS3, RING1, CHDH, ZSCAN32, AP3B1, PNN, CISD2, CMTM4, TNFAIP8, ZNF35, CD164, SLTM, CDK5, RNF146, UBE4A, ATP6V1F, MAOA, DPP6, AGRN, EED, ACAT2

Decreased expression (97):
- C10orf95 (chromosome 10 open reading frame 95)
- ERCC3 (ERCC excision repair 3, TFIIH core complex helicase subunit)
- CPA6 (carboxypeptidase A6)
- CFAP54 (cilia and flagella associated protein 54)
- MAP3K13 (mitogen-activated protein kinase kinase kinase 13)
- CCDC157 (coiled-coil domain containing 157)
- GLYCTK (glycerate kinase)
- ACTN1 (actinin alpha 1)
- CEND1 (cell cycle exit and neuronal differentiation 1)
- ZNF536 (zinc finger protein 536)
- FDXACB1 (ferredoxin-fold anticodon binding domain containing 1)
- NEU4 (neuraminidase 4)
- PCDHB13 (protocadherin beta 13)
- PHF24 (PHD finger protein 24)
- VSX2 (visual system homeobox 2)
- HRH1 (histamine receptor H1)
- ZBED6 (zinc finger BED-type containing 6)
- EFHB (EF-hand domain family member B)
- SLC16A11 (solute carrier family 16 member 11)
- SPINK6 (serine peptidase inhibitor Kazal type 6)
- DGAT2L6 (diacylglycerol O-acyltransferase 2 like 6)
- HORMAD2 (HORMA domain containing 2)
- FDX1 (ferredoxin 1)
- THRSP (thyroid hormone responsive)
- PRDM16 (PR/SET domain 16)
- ITGB1BP2 (integrin subunit beta 1 binding protein 2)
- MAP3K7CL (MAP3K7 C-terminal like)
- NFE2 (nuclear factor, erythroid 2)
- CDCP2 (CUB domain containing protein 2)
- PRR4 (proline rich 4)
- FOSB (FosB proto-oncogene, AP-1 transcription factor subunit)
- HSPA1L (heat shock protein family A (Hsp70) member 1 like)
- CDK20 (cyclin dependent kinase 20)
- FAM131C (family with sequence similarity 131 member C)
- CNGB3 (cyclic nucleotide gated channel subunit beta 3)
- H3C13 (H3 clustered histone 13)
- LRRC3 (leucine rich repeat containing 3)
- EFCAB12 (EF-hand calcium binding domain 12)
- SPDYE16 (speedy/RINGO cell cycle regulator family member E16)
- ANKRD63 (ankyrin repeat domain 63)
- HCN2 (hyperpolarization activated cyclic nucleotide gated potassium and sodium channel 2)
- SULT2B1 (sulfotransferase family 2B member 1)
- P2RX7 (purinergic receptor P2X 7)
- TAS1R1 (taste 1 receptor member 1)
- EDN1 (endothelin 1)
- ZCWPW1 (zinc finger CW-type and PWWP domain containing 1)
- H2AC4 (H2A clustered histone 4)
- NEK1 (NIMA related kinase 1)
- C15orf61 (chromosome 15 open reading frame 61)
- RAB3IL1 (RAB3A interacting protein like 1)
- HBQ1 (hemoglobin subunit theta 1)
- MAP1LC3B2 (microtubule associated protein 1 light chain 3 beta 2)
- PHYKPL (5-phosphohydroxy-L-lysine phospho-lyase)
- USP40 (ubiquitin specific peptidase 40)
- RBFOX3 (RNA binding fox-1 homolog 3)
- SLC26A2 (solute carrier family 26 member 2)
- TTLL6 (tubulin tyrosine ligase like 6)
- ZNF18 (zinc finger protein 18)
- LRIF1 (ligand dependent nuclear receptor interacting factor 1)
- GSE1 (Gse1 coiled-coil protein)
- CUL1 (cullin 1)
- SLC26A7 (solute carrier family 26 member 7)
- MATCAP2 (microtubule associated tyrosine carboxypeptidase 2)
- COL8A1 (collagen type VIII alpha 1 chain)
- VMAC (vimentin type intermediate filament associated coiled-coil protein)
- KMO (kynurenine 3-monooxygenase)
- YTHDF2 (YTH N6-methyladenosine RNA binding protein F2)
- PDLIM5 (PDZ and LIM domain 5)
- WDR45B (WD repeat domain 45B)
- HLA-A (major histocompatibility complex, class I, A)
- SCTR (secretin receptor)
- SOAT1 (sterol O-acyltransferase 1)
- CLTRN (collectrin, amino acid transport regulator)
- SMIM11 (small integral membrane protein 11)
- GEMIN6 (gem nuclear organelle associated protein 6)
- PDHB (pyruvate dehydrogenase E1 subunit beta)
- MRTO4 (MRT4 homolog, ribosome maturation factor)
- BMPR1A (bone morphogenetic protein receptor type 1A)
- CIB2 (calcium and integrin binding family member 2)
- CCDC74A (coiled-coil domain containing 74A)
- ARMC5 (armadillo repeat containing 5)
- PLEKHG4 (pleckstrin homology and RhoGEF domain containing G4)
- SDR42E1 (short chain dehydrogenase/reductase family 42E, member 1)
- PRMT9 (protein arginine methyltransferase 9)
- GGA1 (golgi associated, gamma adaptin ear containing, ARF binding protein 1)
- IGF1 (insulin like growth factor 1)
- ZDHHC11B (zDHHC palmitoyltransferase 11B (putative))
- CFAP90 (cilia and flagella associated protein 90)
- ALOX12 (arachidonate 12-lipoxygenase, 12S type)
- LLGL2 (LLGL scribble cell polarity complex component 2)
- MFN1 (mitofusin 1)
- PGAP1 (post-GPI attachment to proteins inositol deacylase 1)
- FNTA (farnesyltransferase, CAAX box, subunit alpha)
- POLR1A (RNA polymerase I subunit A)
- MBNL2 (muscleblind like splicing regulator 2)
- KIAA0825 (KIAA0825)
- MTURN (maturin, neural progenitor differentiation regulator homolog)
